Autism iPSCs-derived Neural Cultures Differentiation day 0 GSE61476
Homo sapiens, Enrichr library RNA-Seq Disease Gene and Drug Signatures from GEO

Study: GSE61476
Set type: genes differentially expressed between conditions of a GEO RNA-seq study
Resource: http://www.ncbi.nlm.nih.gov/geo/

Up-regulated or higher (498):
FAM168A FAM124A LTBP1 SOX4 MARS1 IPO5P1 PLEKHH1 MOB3B MRNIP TRIB2 IGFBP5 RPL9 RAX POLI ZNF677 KDM5B AC138969 PIF1 SFRP1 PPM1A HILPDA TIA1 GFRA1 TBC1D9 TBL1X
MGST1 PAX2 NAIP SMOC1 SVIL GOLGA2P5 RO60 RPS14 PCMTD1 DDX11 ZSCAN18 RPS4Y1 POU3F1 LRRC37A2 NCALD EYA4 FGF8 SKIDA1 ZGRF1 ZNF516 SLC6A8 B3GALT1 KCNC1 SINHCAF SRSF10
MRC2 SPRY1 ANKRD50 PNRC1 TDRD7 PBX1 EEF2 FIGN CACNA1H ATCAY MT-ATP6 RWDD2B SPATA13 CDC42EP3 PDCD4 NELL2 BCAT1 CTBP2 SCAMP5 KCNJ13 DPYSL3 UPF3A MAN2A1 IGF2BP3 DBX2
HESX1 PTPRG ANO8 ARHGAP29 AGPAT4 GPC4 MYO10 SEMA5A MBTD1 BIN1 CXXC4 FOXP1 UNC5A TJP2 BCL2L11 CHEK2 SIX3 CCDC14 FBN3 ARID3A CROCC TBL1XR1 MYO19 IL17RD RPAIN
KLF4 BLTP3A ARHGEF4 KLHDC8A GIGYF1 PLEKHG4B ATF7IP EFEMP1 GGA2 GOLGA8A PTPRD PARD6B ZNF397 MAF PKDCC PLXNB1 SH3D19 GLI2 MYLK UBE2E1 FRRS1L AZIN1 PFKM SFRP2 CPAMD8
ARHGEF26 MT-CO2 NLGN4Y AC011043 NPIPB11 ZNF850 DHX32 TCF7L2 SLITRK1 CD99 TSPYL2 CTNNBIP1 ZNF37BP TP53I11 SLC7A11 ZNF117 SREK1IP1 SEMA6A PCDHGA11 ABLIM1 S1PR3 NPIPB3 SCG5 PCNX2 CSRP2
ARHGEF19 ALDH1A3 LAMB1 EIF4A2 SIPA1L3 LAMA5 TMEM163 TCF12 LRP2 CCDC136 SSBP2 NID1 ANKRD10 CACNA2D2 LGR4 CPT1C MT-CYB MYBL1 ASNS FAM222A CDH11 ARAP3 NUP210 RAB3IP CLK1
KCNK12 PCK2 FGF23 MXD4 CCNG2 LUZP1 GARS1 ME3 FGFR1 ARL4C PRRT2 PLXDC2 VIPR2 KLF3 CCDC177 AJUBA SLC16A9 RP11-206L10 KIF26A TNC PABPC1L PMEL AATF PSAT1 NNAT
SDC3 PLEKHA7 FERMT2 ANOS1 CELF2 AFDN SLC5A3 HECTD1 ZBTB18 AMER1 MFGE8 ANK2 ATRX GTF2H2B HOMER2 CH17-258A22 PDE6B FAT1 CBS CDK10 ZMYND8 PCMTD2 SALL2 FRYL PKIB
SPTBN2 ARGLU1 MAPK10 CHCHD2 SOX21 ABCD4 PNN DIPK1C FHOD3 COL9A1 LRATD2 WEE1 APC2 MEST NKTR DDX3Y FOXG1 NECAB2 YARS1 SALL1 ARRDC4 AFF2 UNC5D PARM1 IPO5
PWP2 TMEM132B C1orf21 EEF1G KIZ RASA4 PLEKHM3 ZNF562 CAPN6 NLRP2 NPM1P40 CICP14 IGSF9 FLRT3 LARS1 MAP3K1 NRIP1 FBN2 MT-ND6 ZNF519 MT-ND1 NRG1 CEP192 GRIA1 PPP3CA
GAREM1 RNF175 PAGR1 PAMR1 TPM1 USP44 ZNF84 MED12L BAZ2B SORCS1 ETV5 CACNG7 CDC42EP4 DUSP4 ACTN4 GUCY1A1 TLE4 IRS4 PCDH1 ZFY BCL9 MAGED4B MT-ATP8 FZD5 MT-CO3
RP11-325O24 LMAN1 FOXO3 DOCK7 VEGFA AC004556 DTX4 CHAC1 MT-ND4 MTATP6P1 ADGRL1 NHLRC3 SIX6 ELK4 PHIP SLC25A29 NFIC SESN2 TLE5 PIEZO1 LPAR4 NPIPA1 KIF15 RHPN1 CELF5
SP3 SMAD2 CKAP2 TXLNGY EP400 DDX52 FJX1 TSPAN9 MACF1 ADAMTS9 CA11 UBE2L6 PLEKHB1 PPP2R2B NOPCHAP1 FLRT2 LEMD1 HES1 WNT5B OGA PLEKHA1 NYNRIN ARL17B LMO3 HEG1
TYRO3 ACVR2B FEZF1 SLF2 RP11-274B21 HECTD2 TCF4 TGIF2 ZNF608 SV2A SORCS2 SYNGAP1 SLC38A1 ZNF518A ANKRD26 SOX5 B4GALNT4 RP11-1023L17 SLC7A5 CEP68 ZNF219 FBRSL1 PGAP1 CDH4 ATP6V1B1
RBMS1 CRAMP1 NT5C2 HLA-A FZD2 OGT NRXN2 FZD8 RPS4X PTPRJ FRZB GTF2IP20 SEL1L3 CDH20 CARS1 ARHGEF9 RP11-124L9 PIK3R3 NEMP1 CTDSP1 EEF1A1 SERTAD4 CACNG8 SH3PXD2A USP9Y
NPTXR ZNF788P CUX1 MPPED2 IGFBP3 GTF2H2 DGKI KATNAL2 PCSK5 N4BP2L2 SYT11 MT-ND5 DST MSANTD3-TMEFF1 SHMT2 FGF9 ZSCAN30 RPS2P5 DCBLD2 SUCO FLNC MT-ND2 FGD4 PEAK1 ARID3C
TMEM45A SH3RF1 PDXDC1 YPEL4 PCDHB15 NBEAL2 ZNF528 MICAL1 RPS25 PTCH1 DLK1 PREX2 TEAD1 VARS2 NR1D2 CIC ITGB5 SEMA5B LHX2 CREBZF ZNF544 VAX1 ADAMTS10 DNA2 NPY2R
EFNA5 BRIP1 GABBR1 PABPC1 SYNRG ARHGEF2 PRSS23 GLIS3 ROBO1 PCDH18 SOX2 MYC LDLRAD3 MEIS1 BRWD1 KIF1A SOX11 SINHCAFP3 ARL17A AS3MT USP49 UTY TXNIP KDM5D MTHFD2
PDE9A GREB1L METTL2B CCNYL1 C15orf40 SHTN1 BMS1P1 EPHB2 TBC1D3C PPP1R9A NPIPB4 FBLN1 ZNF302 GPC3 TLN1 PLCXD1 GPT2 SH3BP4 PAWR ZFP36L2 RTN3 H1-0 PTPRS

Down-regulated or lower (496):
ACLY ACTG1 ACTR1A ACTR2 ADGRL2 AGRN AHDC1 AHNAK ALDOA ALPL AMOTL1 ANP32A ANXA2 ANXA5 AP1S2 AP2B1 AP2M1 APCDD1 APEX1 APLP1 APLP2 APP ARF1 ARHGDIA ARMCX2
ATP1A1 ATP1B3 ATP2A2 ATP5F1A ATP5F1B AXIN2 B4GALT5 BAHCC1 BASP1 BMF BMP7 BOC BSG BTBD3 BZW1 CACHD1 CALM2 CALM3 CALR CANX CAPRIN1 CBX1 CCND1 CCNG1 CCT2
CCT3 CCT4 CCT5 CCT7 CCT8 CD24 CD276 CDC42 CDH2 CDH6 CDON CDV3 CELSR1 CEMIP2 CFL1 CHD4 CITED2 CKAP4 CKAP5 CKB CLTC CNTNAP2 COL18A1 COL1A1 COL1A2
COL4A5 COL4A6 COL6A1 COLEC12 CPE CRABP1 CRABP2 CRB2 CRMP1 CSDE1 CSE1L CSNK2A1 CTNNA1 CTNNB1 CTXN1 CXADR CXCR4 CYB5R3 DACH1 DBN1 DDB1 DDX3X DHCR24 DHFR DHX9
DICER1 DNAJA1 DNMT1 DNMT3B DPYSL2 DPYSL5 DYNC1H1 EIF4A1 EIF4G1 EIF4G2 EIF4H EIF5A EN2 ENAH ENO1 EPHA7 EXOC5 FADS2 FASN FDFT1 FGFBP3 FGFR2 FGFR3 FLNA FN1
FRAS1 FSCN1 FST FTH1 FUBP1 FZD3 FZD7 G3BP1 G3BP2 GALNT1 GANAB GAPDH GATAD2A GDF7 GDI1 GDI2 GJA1 GLG1 GLI3 GLUL GNAS GNB1 GPI GREB1 GSTP1
GTF2I GTF2IP1 GTF2IP4 H1-10 H2AX H2AZ1 H3-3A HCFC1 HDAC2 HDGF HDLBP HERC2 HES5 HHLA1 HMGA2 HMGB1 HMGCR HMGCS1 HMGN1 HMGN2 HNRNPA0 HNRNPA1 HNRNPA2B1 HNRNPA3 HNRNPAB
HNRNPC HNRNPD HNRNPDL HNRNPF HNRNPK HNRNPL HNRNPM HNRNPU HNRNPUL1 HSP90AA1 HSP90AB1 HSP90B1 HSPA4 HSPA5 HSPA8 HSPA9 HSPD1 HUWE1 HYOU1 IGDCC3 IGF2BP1 IGFBP2 ILDR2 ILF2 ILF3
IPO7 IQGAP1 ISYNA1 ITGB1 JAG1 KDM1A KHDRBS1 KHSRP KIF1B KIF5B KPNA2 KPNB1 LAMA1 LAMC1 LAPTM4B LASP1 LDHB LEF1 LFNG LMNB1 LMNB2 LMX1B LRRC4 LRRK1 LSS
LTBP4 MAGED1 MAP1B MAP2 MAP4 MAP4K4 MARCKS MARCKSL1 MATR3 MAZ MCM4 MCM7 MDK MIB1 MIF MKI67 MLEC MMRN1 MORF4L1 MSN MSX1 MSX2 MTSS2 MYCN NACA
NAP1L1 NASP NAV1 NEBL NEFM NES NFE2L1 NKD1 NONO NOS2 NOTCH1 NOTCH2 NOTCH3 NPM1 NR2F1 NR2F2 NREP NRP2 NUCKS1 NUCLEOLIN OAZ1 ODC1 OLIG3 OTX1 P4HB
PA2G4 PAICS PAM PARP1 PAX3 PCBP1 PCBP2 PCDH7 PCDH9 PCNA PDIA3 PDIA4 PDIA6 PDPR PEBP1 PEG10 PFN1 PFN2 PGAM1 PGD PGK1 PHC2 PIK3C2B PKM PLAGL1
PLS3 PLXNA1 PODXL POLR2A POR POU3F2 POU5F1 PPDPF PPIA PPP1CC PPP2R1A PRDX1 PRDX6 PREX1 PRKDC PRMT1 PRPF8 PRRC2A PRRC2C PRTG PSAP PSMD11 PSMD2 PTBP1 PTGES3
PTMA PXDN RAD21 RAD23B RAN RANBP1 RBBP4 RBM3 RCC2 RFX4 RGMA RHOA RHOB ROR1 RPL10 RPL14 RPL19 RPL23 RPL24 RPL3 RPL30 RPL35 RPL35A RPL36 RPL39
RPL41 RPL5 RPL6 RPL7 RPL7A RPL8 RPL9P8 RPLP1 RPN2 RPS10 RPS11 RPS2 RPS20 RPS24 RPS26 RPS27A RPS3 RPS3A RPS5 RPS6 RPS7 RPS8 RPSA RRM2 RTN4
SAE1 SAR1A SCD SDK2 SEC61A1 SELENON SEMA3A SEMA3C SEPHS1 SERBP1 SERF2 SESN3 SET SFPQ SKI SLC25A3 SLC25A5 SLC25A6 SLC2A1 SLC2A3 SLC35F1 SLIT2 SMARCA4 SMARCA5 SMARCB1
SMARCE1 SND1 SNRPB SOX1 SP5 SPARC SPTAN1 SREBF2 SRP9 SRSF2 SRSF3 SSRP1 ST6GAL2 STIP1 STMN1 STT3B SULF1 SUMO2 SYNE2 TCAF1 TCF3 TENM4 TGFBR1 TKT TLE1
TMBIM6 TMEM123 TMSB10 TMSB15A TMSB4X TNFRSF10B TNFRSF19 TNPO1 TNRC18 TOP2A TPBG TPI1 TPM3 TPM4 TPT1 TRIL TRIM2 TRIM24 TRIM28 TRIP12 TSPAN18 TTC3 TTYH1 TTYH3 TUBA1A
TUBA1B TUBA1C TUBB TUBB2A TUBB2B TUBB3 TUBB4B TXNDC5 TYMS U2AF2 UBA1 UBB UBC UNC5C VANGL2 VARS1 VAT1 VAT1L VCAN VCL VCP VDAC1 VIM WLS WNK1
WNT2B WNT7B WSB1 XRCC5 XRCC6 YAP1 YBX1 YWHAE YWHAG YWHAQ YWHAZ ZEB2 ZFAND5 ZFHX3 ZFHX4 ZFP36L1 ZIC1 ZIC2 ZIC3 ZNF609 ZNRF3
